Organism: Mus musculus
Source: Enrichr library RNAseq Automatic GEO Signatures Mouse
Set type: genes differentially expressed between conditions of a GEO RNA-seq study

Up-regulated or higher (250):
2610008E11Rik, Abhd17b, Acadm, Acer2, Acp1, Acsl3, Akirin1, Alg11, Anapc4, Anks3, Anp32a, Ap3m1, Appl1, Arl1, Arl5a, Arl6ip6, Armc10, Arrdc2, Arrdc3, Atg12, Atp6ap2, Atxn3, BC003331, Bet1, Bhlhb9,
Bmi1, Bnip3, Bnip3l, Brix1, Btbd10, Btf3l4, Cbx3, Ccdc174, Ccdc25, Ccdc66, Ccdc71l, Ccng2, Ccnh, Cdkn1b, Cep83, Cetn2, Cfap36, Chmp2b, Cirbp, Cirsr, Cmc4, Cnbp, Col7a1, Commd8, Crebl2,
Crls1, Csde1, Csgalnact2, Ctso, Dars1, Denr, Dhx36, Dnajc21, Dynlt3, Ebag9, Eif2s3x, Eif3j2, Eif5, Epm2a, Erich1, Ero1a, Esf1, Etfa, Fam177a, Fbxl3, Fkbp3, Folh1, Fpgt, Fxr1, Fyttd1,
Gadd45g, Gbe1, Gm12258, Gm15128, Gm15542, GM42688, Gm4631, Gm4924, Gmfb, Gnai3, Gpbp1, Gtpbp10, H1f0, H3f3b, H4c9, Hdac2, Hmgb1, Hnrnph3, Hsdl1, Htatsf1, Ift74, Impa1, Ipo7, Iqcb1, Kdm3a,
Kitl, Klf6, Lgals4, Lpar4, Lsm14b, Ltap1, Map3k14, Marcks, Matr3, Miso1, Mllt3, Mob1a, Mospd1, Mrfap1, Msl2, Mterf3, Mxi1, Mzt1, N4bp2l2, Nadk2, Nae1, Nampt, Nap1l1, Napg, Nbn,
Nectin3, Nek7, Nemf, Nfatc2ip, Nol8, Nxt2, Ola1, Otud6b, Paip1, Pals2, Pcmtd1, Pcnp, Pdcl, Pdf, Pdk1, Pdk4, Pex2, Plppr3, Pnpla8, Pnrc2, Poglut2, Polr3k, Ppig, Ppp1r3b, Ppp1r3c,
Ppp2r3a, Ppp4r2, Ppp4r3b, Prpf18, Psmc6, Ptges3, Ptp4a2, Pwwp3a, Rab11a, Ralb, Rap2b, Rassf1, Rbm39, Rcn2, Rgs2, Rhbdl1, Rheb, Rlig1, Rmdn1, Rnf13, Rnf168, Rnft1, Rnpc3, Rraga, Rsbn1l,
Rufy2, Samtor, Sc5d, Cd36, Sec62, Selenop, Set, Wbp4, Sgcb, Siah1a, Sik1, Skap2, Slc25a46, Slc35a5, Slc7a6os, Smc4, Smim10l1, Smim15, Socs2, Srsf3, Ssb, Stag2, Steep1, Stk17b, Stk3,
Stxbp3, Suco, Suz12, Tbc1d19, Tfrc, Thoc1, Tial1, Timm21, Timm44, Tiparp, Tlk1, Tmed2, Tmed5, Tmem123, Tmx4, Tnfaip8, Tnfrsf25, Top1, Tra2b, Trim23, Trnt1, Tsc22d3, Ube2b, Ube2g1, Ube2q2,
Ubxn4, Ugdh, Ugp2, Unc50, Vapa, Vma22, Vps26a, Vps4b, Vps50, Vps54, Wdr37, Wdr53, Yipf4, Zfp120, Zfp273, Zfp51, Zfp605, Zfp61, Zfp820, Zfp944, Zfp97, Zfp976, Zfp992, Zfp994, Zranb2

Down-regulated or lower (250):
Abca3 Abca7 Abcb6 Abcd1 Acsf3 Actn4 Adamtsl4 Adgrg1 Agrn AI464131 Akt2 Aldh3a1 Ambra1 Ang6 Ano10 Anpep Anxa8 Aoc3 Ap3d1 Aplp2 Aqp1 Arhgef5 Atp13a1 Atp1a2 Atp2a2
Atp6v0a1 AU021092 Axl Bcr Boc C3 Cad Calr Cbr2 Ccdc92 Ccn1 Ccnd1 Cd248 Cdc42ep1 Cdc6 Cdh13 Cdk18 Cdsn Cers4 Ces2g Ckap4 Cldn15 Clip2 Clptm1 Clstn1
Col15a1 Col18a1 Col1a1 Col1a2 Col3a1 Col4a1 Col4a2 Col5a1 Col6a1 Col6a2 Col6a3 Coro2b Creb3l1 Dag1 Dgat2 Dglucy Dhcr7 Diaph1 Disp1 Drosha Dusp4 Ear-ps10 Ear1 Ear10 Eml3
Entpd6 Ext2 Far2 Fasn Fbln2 Fbn1 Fgfr1 Fkbp10 Flna Flnc Fn1 Fntb Focad Gabre Ganab Gart Gbf1 Gbgt1 Gcn1 Gemin5 Ggcx Glg1 Gm10221 GM15662 GM20425
GM20678 Gm2546 Gna11 Gnao1 Gnat1 Gns Gpc4 Gstt1 Gtf3c1 Gtse1 H2ac18 H6pd Herpud1 Hip1 Hmgxb3 Hp Hspg2 Hyou1 Iglon5 Il34 Ipo13 Ipo9 Iqgap1 Iqgap3 Irf7
Itga5 Kcnab2 Kcnk3 Lama4 Lamc1 Lars2 Ldlrap1 Lgals3bp Limd1 Lmf1 Lmf2 Ltbp2 Ltbp3 Ltbp4 Manf Map1a Mast2 Mcm3 Mfn2 Mgll Mmp28 Mrc2 Mtrnr2l7 Ncor2 Nid1
Nid2 Nol6 Nomo1 Npc1 Npr1 Nr1d1 Nr1h3 Ear2 Nup214 Oaf Oas1a Olfml2b Opa3 Pcdh1 Pcdhga10 Pcdhgb4 Pcdhgc3 Pcif1 Pdgfrb Pdia4 Pelp1 Phgdh Phrf1 Pla2g15 Plekho2
Plk1 Plod3 Plxnb2 Polr2a Pop1 Ppp1r13b Prag1 Prelp Prl2c5 Prmt2ip Prpf8 Prrc2a Ptges2 Ptk2b Ptpn23 Pxdn Rab11b-ps2 Retnla Rgma Ripor1 Zfp36 Rnf167 RP24-78F23.1 Rpn2 Rpsa-ps10
Samd4b Sbsn Sec16a Sec61a1 Sema3f Serpinh1 Sez6l2 Siglec1 Slc12a4 Slc12a7 Slc35e1 Slc38a10 Slc5a6 Slc7a1 Slc7a5 Slc9a1 Slit3 Smad3 Smap2 Smarca4 Sparc Sptan1 Srebf2 Ssc5d Stim1
Stip1 Sulf2 Tbrg4 Thbd Tln1 Tm9sf4 Tmem43 Tnn Tpcn1 Trem2 Trim29 Trmt1 Ttll12 Ttyh2 Ubap2 Uggt1 Usp18 Vac14 Wdtc1 Wfs1 Xpnpep2 Zdhhc9 Zfp385a Zfp574 Znfx1

Gene set: Pre-Adipocyte Indoxyl Sulphate Ldl GSE152724 2
Study: GSE152724
